CPC013 ASC 24H-BRD-K64606589-10.0
Homo sapiens, Enrichr library LINCS L1000 Chem Pert

Set type: genes differentially expressed after treatment with a drug or compound
Resource: https://clue.io/

Up-regulated or higher (120):
ACAD8 ACAT2 AK2 AKT1 ALDH1B1 ALDH7A1 ALMS1 ANGPTL2 ANXA11 ANXA9 AOX1 APMAP AQP1 ARHGAP11A ARHGEF18 ARID1A ARID5B ARRB2 ASS1 ATP5MJ ATP6V0A2 BAP1 BCL7C BIN3-IT1 C1QA
C1QB C6orf120 C9ORF38 CACNA1D CAMK2B CARMIL1 CCDC59 CCND2 CDC14B CDC25A CDKN2D CHRDL1 CNOT4 COL1A1 COL4A3 COPS7B COPS8 CPED1 CSNK1G2 CTAG2 CTNNA1 DAG1 DCTD DDR1 DKK3
DNAJC15 DNPH1 DPT DPY19L2P2 DR1 EIF2S2 ELK1 EMC7 ENPP1 EPB41L1 EPS8L1 FAM50B FBL FMO2 GALR2 GHR GLIPR1 GOLGA1 GRIN1 GRK6 HAB1 HLA-DRA HNRNPL HSPH1 IGHM
IL6ST IPO13 ITGB4 ITIH4 ITPR2 KDM6A KNOP1 MAP3K4 MAPKBP1 MELK MIF MINDY1 MTERF3 NFKB2 NSUN6 NUDCD3 PGM1 PHKB PHTF1 PID1 PIMREG PIN1P1 PNP PPP1R17 PPP1R3D
PPP2R5D PPP6R1 PROS1 PSME3IP1 PTK2B PTPRC RAB3GAP2 RASA1 RETREG2 REX1BD SLC25A4 SRCAP TCP10L3 TEDC2 TMEM230 TNFRSF4 TRIM2 VCAM1 WHRN ZNF586

Down-regulated or lower (193):
LYRM1 ALOX5AP BLK GDI2 IGLV6-57 SNHG32 CLTB JPT2 UQCRC2 ACVR1 HGF HEMK1 CHRNA6 IGFBP1 OR1A2 ANKRD12 EPRS1 LGI1 HSD17B11 DCK ALX3 HBB IFRD1 ASGR1 TAF6
HAX1 ELP1 FAM131B BMP3 NPRL3 CD52 NUP133 MEP1A FN1 ING1 HLA-DMA OXSM RFX5 IFT81 PREPL IGF2R DENR DPYSL4 BAD APRT RAB11B CD33 IQGAP1 TBL1Y ASH1L
PPP2R5D DYNC2LI1 RITA1 PSTPIP1 APOBEC3G BLCAP HPCAL4 CAMK2G USP14 TUBB6 GLOD4 GLRX5 KNL1 DGCR6L ANP32A ALG12 DIAPH1 AURKA BFAR FRK DLEC1 FASTKD1 GJB5 TBC1D16 GABRR2
CD24 CYP2A7P1 CEACAM5 ATMIN CD81 ATF4 CD40 ARB2A VENTXP1 DTNB ART3 ARL3 DUSP4 RNMT ARL2BP ATP2A3 MVB12B TSFM OGT LINC01565 CASKIN2 NAV2 CD247 APOD NRF1
ADAMTS8 PPP1CA PPAN GFAP APC2 CR2 DUSP3 ATXN2 TBC1D1 SH3BP5 BOP1 PMM2 BUB1 FOXG1 DMAC2L ATP6V1E1 MYL9 GPX1 ARHGAP25 ID3 NPAS2 CAPZB STAT5B COMMD4 EPHB1
DCAF8 AP4E1 APOC4 ABCA2 RIDA HOXA6 CTSE ATRX ASGR2 ABCA4 INF2 EP300 IDUA TIMM17B B3GALT1 ILK WDR83OS AASDHPPT GABPA BRCA2 IGFALS ULK2 DICER1 IL12A ADRB3
MFSD1 NRCAM FRMPD4 AMD1 NTRK2 EIF5B CYTH1 ALMS1 BAZ2A FZD1 CLN3 HHLA1 KCNA5 BCL6 CA4 RECK HDAC6 FKBP1A CCZ1 ICAM3 BCR ASPN BBS10 IFNGR1 ATXN3
GNAT1 GAS7 PRKAR1B CRB1 BABAM2 KNG1 PDZK1 AKIRIN2-AS1 BAMBI ID4 FOXM1 BMP4 IL1A GRM4 AMACR BHLHE40 NPRL2 BTNL2
